Organism: Homo sapiens
Source: Enrichr library RNA-Seq Disease Gene and Drug Signatures from GEO
Set type: genes differentially expressed between conditions of a GEO RNA-seq study
Resource: http://www.ncbi.nlm.nih.gov/geo/

Up-regulated or higher (498):
CLEC4E ALDOA DHCR24 ARF1 MT1M UPP1 PSMB9 CLEC5A TPM3 NINJ1 COLGALT1 OS9 LDHA SLC2A3 GRINA SPI1 IL17RA FBXW5 RAB5IF PDPN VCAN IL1R2 CFB CYBA PLA2G7
GTPBP2 EFHD2 CCND3 SH3PXD2B PLXNB2 RAPGEF1 MSN MYO1G MT2A SQOR GBP5 ANXA5 SUSD6 SLC20A1 SCD TRIM22 ARPC2 CYP1B1 MTF1 NCF1C PARP12 PDIA4 PARP9 SLC3A2 UBE2Z
SOD2 AGTRAP CES1 HCK MYL12A NCF1B MARCKS PROCR SPPL2A TCIRG1 PDIA3 WARS1 CCL2 GK SLC11A1 RHBDF2 PAPSS1 TAGLN2 CD53 PPIF MARCO MCL1 PNP SHKBP1 ARHGEF11
ARFGAP3 FBXO6 SLC31A2 ATP13A1 NAMPT SLC43A3 ZNFX1 PSTPIP2 CCL3 IL3RA GPR84 PLSCR1 S100A9 P4HB TMEM50A FKBP4 SLC16A3 MMP2 PLEKHO1 IFI27 MYOF QPCT GLUL CREG1 FPR3
ACTB SLC2A6 CYP27B1 CCL4 HK2 TOR1B CDC37 ABHD2 TALDO1 GNA12 NT5C3A RTCB CKAP4 PTPRE VIM TAP1 GNA15 TPI1 FCGR3A IFIT1 IFIT3 SSB ADGRE2 PSMB8 NFKB2
ATF5 PGK1 DHX58 G0S2 IL4I1 RAP1B RASSF4 TREM1 SBNO2 CXCL10 OSCAR NFKB1 CD44 LGALS9 VOPP1 SCO2 MT1G PID1 ADPGK ZC3H12A SRC IER3 PSMA4 MX2 EPB41L3
ABCG1 SLAMF8 VCP NCOA4 NADK IRF7 DENND5A NDP PRKCD SHFL SLC15A3 PLEK NFE2L3 UBA7 TRIM14 LILRB2 GLRX SCARB2 PDE4DIP IL1B SEMA6B PTPN6 TRIM21 HLA-E MAP1LC3A
EMILIN1 TMSB10 EIF5A NPTN GLIPR2 BID KPNB1 LYZ SPTAN1 RAB13 KYNU FCER1G PRELID1 RHBDD2 LGALS3BP TLR2 DNAJA1 PTPN12 CYBB PTAFR PGAM1 APOL3 ICAM1 ALAS1 SNX20
UNC93B1 STAT1 LY6E IFI44 OLR1 RELB HERC6 FOSL2 CTSH MYD88 ARPC5 PNPLA6 EHD1 HSPA8 EIF4G1 CCL13 PDLIM7 TMEM176B TMPO IL2RG DUSP6 GSN NQO1 SNX10 LILRB4
BCL3 PTPN1 IFI44L IFITM1 OAS2 MMP19 IDO1 H3-3B PIM3 KCNN4 LYN EIF4G2 SLC39A8 CLIC1 TNFAIP3 PRDX1 SRGN PDCD6IP CNDP2 AQP9 DOCK8 TNIP1 TMEM132A LIMK1 PFN1
NIBAN2 NAPA VASP HSPA5 HSPA1A FBP1 MT1H CALM1 JUNB NAGK SLAMF7 G6PD FADS1 EHD4 YWHAG NCF1 CHST11 PARP14 HLA-F ATP1A1 CCL18 IKBKE IFI6 OAS3 HLA-A
HSP90AA1 HSPB1 GADD45G UBE2D3 IFNGR1 C1orf122 CLEC7A EIF2AK2 TPM4 CHMP5 IL10RA FASN MBD2 CD40 RRBP1 JUP PFKP RIGI SDC2 NR1H3 GBP1 SLC7A7 S100A6 TNFAIP6 SIGLEC10
CD81 HELZ2 MX1 STAT2 LRP10 ISG20 PILRA QSOX1 APOL1 TRAF1 PLK3 GCH1 PSMA6 SREBF1 TNFSF10 ACTR3 RNF213 MTHFD2 CALR CCL4L2 HLA-DRA STOM SRXN1 SP110 DYNLT1
CEBPB RILPL2 ADAMTSL4 PLAUR MT1X TNS3 CTSZ TNFSF13B LCP1 NDST1 AL513122 NDRG2 HLA-B EPSTI1 CCL7 PPBP EHBP1L1 MYH9 N4BP1 LILRB1 RSAD2 PARP10 CCL5 RNF19B TXNIP
FMNL1 GRAMD1A NFKBIE AP5B1 CTSB TAP2 CCL8 CXCL3 PNKD FERMT3 ARHGEF10L APOBEC3A ITGA5 C3AR1 PSME2 CD14 MMP14 SIRPA C3 ADAR CD48 CMPK2 ADAMDEC1 SLC1A3 UBE2L6
DTX3L TXN FLNA DDX60L CTSS CD82 IFNGR2 MINK1 HLA-DRB5 XAF1 PPP1R18 H1-0 APLP2 CSF2RB SIGLEC1 CTSC VMP1 B2M USP18 MMP9 BST2 SLC43A2 KMO SERPINE1 MRC1
SERPINA1 RNF144B ISG15 SERPING1 SLC7A11 CXCL5 COXFA4L3 CD38 IGSF6 MVP OGFR S100A8 SPHK1 TAPBP MARCKSL1 ENO1 PKM IRF9 CRIM1 CXCL8 LAP3 TBC1D9 UGP2 FADS2 FCGR2B
TYMP IFIT2 IL1RN NCF2 ST3GAL2 SOCS3 RAC2 HK3 HBEGF SEMA4A IFI35 PGD MT1E C1QA PML SHISA5 CTSL SAMD9L NDRG1 CAPG WTAP MNDA CITED2 ATOX1 SPP1
CXCL1 HSP90AB1 MSC CFLAR TMBIM1 DRAP1 HERC5 NECTIN2 SDCBP B4GALT1 HLA-C OAS1 ACP2 MT1F UBC AMPD3 OASL AGRN CD300E CNP TIMP1 DRAM1 PNRC1 CXCL16 AKR1B1
PACSIN2 ALOX5 CLEC4A IFITM3 GMPR BHLHE41 HSP90B1 NFKBIA STEAP3 ANPEP LSS HLA-DQA1 KIFC3 TSPAN3 IL7R IFIH1 TMEM176A ACSL1 MXD1 C1QB PEA15 CBR1 CBX6

Down-regulated or lower (497):
RNASE1, SNX1, PCBP2, ITGB5, GPX1, RPL37A, RPL14, RPL18, ATP6V0D1, HSD17B4, MRC2, RCBTB2, RPL31, EIF3G, RIN3, SGPL1, HLA-DMB, TNFRSF1B, PECAM1, ARHGAP4, PARVG, TRPM2, MS4A4A, GRN, UBA52,
EEPD1, RPS28, BLVRB, GLIPR1, LRP1, TMT1A, PTGFRN, ZNF385A, FNBP1, ARRDC2, PLA2G15, MT-ND4, VEGFB, ELOB, AHNAK, CTB-63M22, LAPTM5, SELENOP, DDB1, RPS7, CORO1A, MACROH2A1, EMILIN2, APOE, KLHDC3,
RPS3, PPIA, ATP5F1E, MT-ND3, EIF1, NPC2, EGLN2, VAMP8, GUSB, AKR1A1, TECR, SLC25A5, ACP5, HTRA1, CSDE1, RGS10, RPL5, SLC12A7, ATF4, CALM3, SGSH, RPL27A, MT-ATP6, RPS23, QKI,
NISCH, KCNAB2, CYP27A1, FAU, RPS24, HLA-DMA, ADORA3, RNPEPL1, ADA2, PTPN18, RACK1, BRI3, TUBA1B, NPIPB5, NUMA1, GPX4, PBXIP1, IDH2, TBC1D2, CALM2, PFDN5, SH3KBP1, CTSF, MTRNR2L12, RAB32,
CRABP2, RPL32, RPL8, ABCC5, LPL, NPM1, ANKH, RPS15A, RPLP2, EIF3H, TOMM7, HLA-DRB4, ANXA11, TREM2, LY86, TGFBI, PLXDC2, AMDHD2, RPS4X, RPL24, CLEC11A, HMG20B, GPNMB, MAFB, EEF1G,
ASAH1, ATP5PO, PPP1CA, RPL36, NDUFA1, SND1, CD4, RPL13A, PLXND1, NME2, EIF3F, GSTK1, ARHGAP45, MS4A7, EIF3K, CCL22, CTSD, SLC7A8, POLR2E, CEBPD, RPL38, CORO1B, AC010970, DAB2, MZT2B,
CD163L1, TPT1, RPS13, NPL, CHI3L1, FAM20C, FKBP8, RTN3, DAPK1, RPS11, POLR2L, RPL3P4, RPS16, CEBPA, RNASE6, TMBIM6, USF2, HLA-DPB1, RALY, ENG, IFI30, GM2A, UBB, CRTAP, HNRNPA1,
HEXA, NAP1L1, RPS25, RPL30, CSF1R, GAS6, DBP, CTSA, CHD3, MGAT1, RPL37, RPS4Y1, RPL7A, NCAPD2, DOCK2, AP2M1, MT-CO3, CST3, MT-ND5, NOP53, TTYH3, ARHGDIA, CCDC152, RPS20, ZFP36L1,
RPS6, PLD3, ADI1, CD52, LAMTOR4, FUCA1, TUFM, MYO9B, RPL21, RPL28, ATP5MF, EIF3C, PEBP1, REEP4, BTF3, ERP29, GSTP1, HMGB2, RPLP0, RPS19, STX10, PABPC1, GLMP, SPARC, PPT1,
BASP1, DPEP2, MPEG1, DDX17, RPS21, RPL6, TIMP2, PTMA, LGALS3, DNASE2, RPL17, FXYD5, ATP5MG, KLHDC8B, RPL11, PTMS, TMEM37, RNF130, RPL7, MTRNR2L10, RPL9, QPRT, RPS27, CD59, SARAF,
MPP1, RPL4, PLEKHM2, RPL36AL, CD36, GAA, FN1, GNPDA1, MT-CO1, RPL13, TANGO2, RPL22, RPL15, LHFPL2, ABHD12, UQCRB, RPS26, TMSB4X, MBP, LGALS1, COX7C, RPL23, SNX6, HADHA, AP2S1,
LIPA, RPS3A, SLC25A6, RPL19, RPL23A, ARPC4, CYTH4, MAF, RPL26, ADAP2, DBI, RNH1, ATP6V1F, PYCARD, GNAI2, SIGLEC15, LRRC75A, EEF2, LPAR6, MS4A6A, MT-CO2, RPS2, ATP5MC2, PSAP, APMAP,
EIF3D, LACC1, YPEL3, CLTC, HOMER3, TPRA1, RPL10, PLCB2, CD63, NDUFB9, RPL34, RPS10, SDC3, MTRNR2L8, SYK, RPL18A, MTND1P23, H2AZ2, GNAS, MXD4, PINK1, CD37, ARL6IP4, EIF4B, MTRNR2L1,
EPHX1, INPP5D, EEF1A1, RPS12, FES, ANXA6, IGF2R, TACC3, RPL12, ABTB1, HMGN2, ZYX, TKT, TNFRSF14, F13A1, VAT1, RPS27A, GNS, JPT1, CDC25B, SERF2, CHIT1, LGMN, PIK3IP1, CORO7,
MKI67, TPCN1, NDUFA13, HDLBP, EIF3E, COTL1, ARAP1, CKB, ERGIC3, RPL41, RNASET2, CPVL, ANXA2, RPL23AP42, RPL9P8, GRAMD4, CFL1, UBXN6, ARL4C, ACTG1, IQGAP1, TBC1D14, HMOX1, ATP6V0A1, LAMB2,
MMP7, LTA4H, STMN1, PRKCSH, TPD52L2, AIF1, OXA1L, CFD, PITHD1, RPS17, COX4I1, GRK2, RAB5C, CAPZB, RAP2B, KIAA0930, COX5B, EIF3L, TBXAS1, RPS2P5, APOC1, RPL29, NUPR1, SCARB1, CTNNB1,
RPSA, MT-ND2, ARF5, CD99, SLC25A3, ATP5F1A, MT-ND1, RENBP, OAZ1, NACA, HPS1, CYB561A3, HEXB, PARL, RP11-572P18, NQO2, RPL10A, RPS9, RPS14, UQCRC2, RPS18, RPS15, SERPINB6, ARL6IP1, UQCR11,
GABARAP, RPL35, CSTB, MTRNR2L6, RAB31, SCAMP2, NCKAP1L, SLCO2B1, RPS6KA2, EEF1D, MYO5A, H3-3A, CD74, YBX1, HCLS1, SAT1, RPL3, CXCR4, LRPAP1, RPLP1, RPS5, SMS, PPP2R1A, GAL3ST4, COX6B1,
PABPC4, MAZ, UBXN1, RPL35A, NAIP, TSPAN4, MGAT5, NDUFV1, FCGRT, RXRA, MTATP6P1, RPS8, RPL27, CLTA, CYFIP1, CD9, AP1B1, SORBS3, GGA2, S100A4, MICAL1, RPL39, RPS29, ARRB2, ITM2B,
CHMP2A, DPP7, RPL36A, TPP1, LSP1, EEF1B2, RHOA, AP2A2, STAB1, SLC37A2, UCP2, CTSK, CAPNS1, GAS7, NONO, QARS, BMF, MYO1F, MT-ND6, MT-CYB, NCF4, TPSB2

Set: Mycobacterium smegmatis Macrophage 48hr GSE67427
Study: GSE67427
